Organism: Homo sapiens
Source: Enrichr library Sciplex Drug Perturbation Signatures 2025
Set type: genes differentially expressed after treatment with a drug or compound
Resource: https://jaspar.elixir.no/

Up-regulated or higher (499):
AATF, ABCA3, ABCC5, ACACB, ACYP2, ADAMTS19, ADCY1, ADCY9, ADIPOR2, AGPAT3, AGR3, AK3, AKAP11, AKAP9, AKT1, ALCAM, AMZ1, ANK3, ANKRD50, ANXA6, ANXA9, APOD, AQP3, ARFGEF1, ARHGAP24,
ARID2, ARID4A, ARLN, ARMC9, ARSD, ASTN2, ATOSA, ATOX1, ATP6V1H, ATP8B1, ATP8B2, ATRNL1, ATXN1, ATXN3, ATXN7, B3GALNT1, B4GALT1, BAG3, BAIAP2, BCAS1, BCAS3, BCL2, BICD1, BIRC6, BLTP2,
BLVRB, BRD2, BTF3L4, C5AR2, CA2, CALCR, CALM1, CAND1, CAPN1, CASZ1, CCDC12, CCSER1, CD47, CD59, CDH18, CDK17, CDKL5, CDSN, CELSR1, CERS6, CHFR, CHLSN, CLDN4, CLIC3, CNKSR3,
COBL, COPB1, COPE, COPS2, COPZ1, COX19, COX6C, CPNE3, CSAD, CST3, CTDNEP1, CTNND2, CTSB, CXXC5, CYB561, DAG1, DCDC2, DDAH1, DDOST, DDX39B, DENND4C, DIAPH2, DLG5, DNAJB6, DNAJC10,
DNASE2, DNM1, DOCK5, DPP8, DPYD, DTNA, EDF1, EEIG2, EFCAB14, EHD1, EIF4B, ELMOD3, ELOF1, ELP2, EML1, EMSY, ENOX2, ENTREP1, EPB41L1, EPB41L5, EPHA6, EPS15, ERBB2, ERBB4, ERC2,
ERP44, ESCO1, ESPN, ESR1, EVL, FA2H, FAHD1, FAM222B, FAM234A, FBXW7, FGD3, FGF12, FHIT, FIGN, FKBP9, FLNB, FNDC3A, FRAS1, FREM2, FRK, FXYD3, FZR1, GALNT11, GARRE1, GATA3,
GDE1, GFRA1, GIPC1, GLCCI1, GLCE, GLG1, GLRA3, GNB1, GNGT1, GNS, GOLGA2, GOLGA4, GOLGB1, GORASP2, GPAA1, GPATCH2, GPC6, GPHRA, GREB1, GRHL2, GRID1, GRIPAP1, GRN, GSK3B, GSTK1,
GSTM3, GTF2I, GULP1, H2AC6, H2BC5, H2BC8, H4C8, HAGH, HDLBP, HELZ, HIGD2A, HIPK2, HIVEP3, HLA-E, HS3ST3A1, HS6ST1, HS6ST3, HSPB1, IFNAR1, IP6K1, ITM2B, ITPR2, ITPRID2, ITSN2, JAK2,
JMJD1C, KANTR, KAT6B, KDM2B, KDM5B, KDM6A, KDM7A, KIAA1191, KIDINS220, KIF13A, KIF21A, KLHL24, KMT5B, KRT18, KRT19, KRT8, LAPTM4B, LARGE1, LATS1, LATS2, LDOC1, LGALS12, LGALS3, LGR4, LLGL2,
LMBR1, LMNB2, LMX1B, LNX2, LOC112694756, LPCAT1, LPGAT1, LRCH3, LRMDA, LRP1B, LRPPRC, LRRFIP2, LSAMP, LYPD6, MALRD1, MAN1A1, MAN1A2, MAN1B1, MAP3K13, MAPK1, MAPK14, MAPK3, MARCHF5, MAST4, MAVS,
MB21D2, MBD5, MDGA2, MDK, MED13, MED27, MEIS1, MEIS2, METTL25, MLPH, MMP16, MNAT1, MPPED2, MRFAP1, MRPS21, MRRF, MUC1, MVP, MXD4, MYB, MYO16, MYOF, NAA30, NAALADL2, NBDY,
NBEA, NBEAL1, NCAM2, NCK2, NCKAP5, NCOA4, NCOR2, NDUFB4, NDUFS8, NECAB1, NHERF1, NIPBL, NKAIN1, NOS1AP, NOTCH2, NOTCH3, NPC2, NPEPPS, NR3C1, NRBP1, NRCAM, NRG3, NUCB2, NUP88, NXNL2,
OGA, ORMDL2, OSBPL9, OTUD4, PARD3B, PARD6B, PATJ, PBRM1, PCBP2, PCCA, PCNX1, PCYOX1, PCYT1A, PGM2L1, PIEZO1, PIK3R1, PIK3R3, PLCB4, PLD3, PLXDC2, PLXNA4, POLG2, POLR2A, POMGNT1, PPDPF,
PPM1A, PPP1R13B, PPP2R5A, PPP2R5C, PRDX2, PREPL, PREX1, PRKG1, PRSS8, PSEN1, PTPN1, PTPRF, PTPRG, PTPRK, RAB11FIP3, RAB30, RAB31, RAB3D, RAB6A, RABEP1, RABGAP1, RABGAP1L, RABL6, RALGPS2, RAMP3,
RARA, RASGEF1B, RBL2, RBM6, RDX, REEP1, RGS6, RHOB, RHOBTB3, RNASE12, RNF10, RNF150, RNF169, RNF20, RPL12, RPL28, RPL3, RPL39, RPL8, RPS11, RPS18, RPS6, RPS6KA2, RSL24D1, S100A10,
SACK1B, SCAF8, SCAMP2, SDC4, SEC16A, SEC61A1, SELENBP1, SEM1, SEMA3C, SERF2, SFTPA2, SFXN2, SGCG, SGSM2, SH3BP5, SH3GL1, SHISA9, SIAH2, SIRT2, SKIC3, SLC24A3, SLC25A1, SLC25A16, SLC25A43, SLC26A2,
SLC2A10, SLC38A1, SLC39A6, SLC39A8, SLC39A9, SLC43A2, SLC44A2, SLC4A10, SLC6A14, SLC6A4, SLC7A2, SLC8A1, SMG7, SNRPD2, SNX10, SNX14, SOAT1, SOS1, SPOPL, SPPL3, SRGAP1, SRP54, SRRM2, SRSF4, STARD10,
STARD13, STC1, STC2, STX6, SUFU, SULF2, SYBU, SYNJ2, SYT1, SYT7, SYTL4, TAC4, TACC1, TAPBP, TBC1D9, TCF25, TENM3, TENT4B, TENT5A, TERF2IP, TESK2, TIA1, TLE5, TM7SF2, TM9SF2,
TMC4, TMCC1, TMED8, TMEM161B, TMEM62, TMEM64, TMSB10, TOB1, TOM1L1, TOMM20, TPD52L1, TRAPPC8, TRERF1, TRIP12, TSLIG1, UBA1, UBA52, UBE2G1, UBE2H, UBP1, UGCG, USP34, USP54, UST, UVRAG,
VAV2, VAV3, VPS45, VPS51, VPS9D1, WDFY3, WIPF1, WIPI1, XYLT1, YIPF3, YY1AP1, ZBTB4, ZC3H13, ZDHHC17, ZDHHC20, ZDHHC9, ZFHX3, ZHX3, ZMYM2, ZMYM4, ZMYM5, ZNF124, ZNF185, ZNF586

Down-regulated or lower (499):
BRCA2, DNM2, WWC1, SKA3, CDT1, HMGB1, CHCHD3, ST8SIA6, TBL1X, TEX10, GMPS, MACROH2A1, SPIDR, APPBP2, DDX56, RBM39, AKAP13, LIN9, DEK, ATP8A2, RUNX1, CDC42BPB, KPNA2, SENP6, WDHD1,
DHTKD1, ARIH1, SCD, PSMD6, KIF5B, GTF2F2, SLC9A7, AGR2, SERPINA3, ASF1B, CDV3, RHEB, CKAP5, RBM47, CDC27, LY6E, NCAPD2, SPTSSB, DIP2B, PRKD2, NFATC2, PKM, KMT2A, HMGCR, TFF1,
ZFR, YWHAE, ERRFI1, RMND5B, DIDO1, PNISR, MYO10, H1-10, EGR1, KPNB1, SLC7A1, UBL4A, TBK1, MCM7, UGDH, PLCB1, EIF3H, CACNG4, CENPP, PMEPA1, GAN, ACIN1, TRIO, PDS5A, SEPTIN11,
CAPZA1, LCOR, ASH1L, HNRNPAB, EZR, EIF2AK2, CALM2, NR2F2, ASPM, SLC1A5, PBX3, SHTN1, NEO1, MDM2, LTBP1, TCTN3, FUS, RPAP2, FANCI, SETD3, RERG, CENPE, DTNB, GLB1, BRIP1,
FTO, TIAM1, AFAP1, EFTUD2, RPL10A, CNOT4, TRIM24, CTDSPL2, XRCC2, RAD51B, STRBP, THSD4, NUCKS1, TKT, PTEN, RAD9A, MKI67, PARP14, PLOD2, PSMD1, HSPD1, PITPNC1, FN1, PROSER2, PDXK,
HIF1A, DLGAP5, VCL, ARID1B, MICU1, UBAP2, ESRP1, ABAT, SEPTIN9, DICER1, FAM193A, RFC2, TPX2, TUBA1B, NINL, KIF11, RPS9, RPL4, TK1, RFWD3, PRP4K, LPP, SLC38A2, PPM1D, NFIB,
FLNA, LSR, PEAK1, TCERG1, MAP3K20, CDK5RAP2, TMPO, SKA2, TMSB4X, AGAP1, CUEDC1, EIF3B, HSP90AA1, MIS18BP1, ANKS1B, IGF2R, YLPM1, BSG, PPM1G, PTRH2, AGO2, SPRED2, WDR62, AVL9, GNA14,
BTBD7, CDK6, PRKCA, DNAJC5, IQCE, LMTK2, SMYD3, HELLS, AFG2A, NF1, TFDP2, ZRANB3, SMIM14, PUS7, WAC, STK24, SRPK1, CTCF, THADA, FAM174B, CCNI, GAPVD1, LGALS3BP, FUBP1, TLK2,
TUBB, VMP1, TMX4, EMP2, RPS3, SNRPA, XPO4, PRRC2C, PRRC2B, TASOR2, TUBD1, TRIM37, ADAM10, KRT80, TLN2, REPS1, NECTIN2, NEBL, LDLRAD4, GTF2IRD1, TPM3, SCMH1, GPRC5A, RAB22A, BDP1,
PICALM, NSD1, FOXA1, TPM4, DHX15, LRIF1, TANC2, CNTRL, NUSAP1, UBE2K, POLE, CELF1, GNAS, CSE1L, DEPDC1B, RPS6KB1, SIDT1, GATAD2B, CCND1, NCAPG2, ZNF609, ANKRD11, ITGB1, FANCD2, INPP4B,
DOCK1, FAM120A, ANP32B, NUDC, CALU, CUL5, RB1, CMIP, SSH2, PPIB, RCOR1, ERBB3, SMAD3, RAPH1, MYH10, FANCA, SLF2, MRPL13, YWHAB, PTPRE, NUP155, PHIP, HECTD1, ATP2B1, BMPR1A,
SND1, APOLD1, IGF1R, TBCD, HACD3, NSD2, COMMD1, BMP7, SCAF11, DHCR7, ACTN1, SF3B2, R3HDM2, SERINC5, PIK3CA, SRP72, ITGB5, CCT3, TBC1D5, PRR14L, NCOA2, AREG, TET2, NUP107, PRPF40A,
DIS3L2, SMCHD1, N4BP3, RPL35, PTGES3, NCOA3, RNF24, MCM4, PTGES2, NOP58, OFD1, ZNF367, IFI6, SUGP2, IQGAP1, TFRC, AK1, NTN1, MROH1, DDX46, CEP55, PFDN4, CDCA4, KNL1, CHD9,
DNMBP, SMG6, PRR11, IWS1, PBX1, MACROD2, DCAF7, CLN6, GDNF, PRC1, FBXL17, MYO5C, VTI1A, ADGRG6, XRCC5, NRIP1, BRCA1, ALMS1, TXN2, KDM2A, TMEM192, STAT1, EYA2, ADAR, WDR33,
GAPDH, ATXN2, PHF14, RNF216, SFPQ, NUP160, CLTC, FCHSD2, DHDDS, XBP1, PARN, SMYD4, ZFP36L2, ZNF106, QSER1, DSPP, XPO1, RRP1B, CLSTN2, FANCC, MRTFA, ARID4B, FBXO34, OPA3, PPP3CB,
DYNC1H1, FAF1, TET3, GNAQ, ATAD2, CD63, MLXIP, KIF14, WWOX, RACK1, TNKS2, MAML3, KMT2C, ANKRD28, NSMCE2, WWTR1, SYCP2, TOP2A, DCP2, CDKAL1, POTEF, TLE1, SET, UBL3, HP1BP3,
ARL15, TM9SF4, PSPC1, CENPF, PKP4, PARD3, PRKDC, CSNK2A2, DDB2, FGF13, KAZN, SPTBN1, PRKCSH, GLYR1, CUX1, EPS15L1, ADNP, USP32, SYTL2, RPL38, H3-3B, IGFBP5, CHD7, HIP1, RAB10,
CA12, POLK, VPS72, MBNL1, IPO9, CLASP2, SPIRE1, NELFCD, SHROOM2, ACTG1, RBM15, SMC4, BICRAL, WARS1, FBXO42, DSTYK, TNRC18, KIF20B, IGSF1, FDPS, SYNE2, CHD1L, STARD7, ARHGAP21, CRACD,
MTHFD1L, LMAN2, GINS1, EZH2, SIPA1L3, APBB2, SLX4IP, ENO1, ZNRF1, HERC1, VPS13B, LAPTM4A, RAD21, DNMT1, NUMA1, ARHGAP11B, MASTL, SMARCC1, NME1, HNRNPA1, ZDHHC12, ARPC5L, MAP3K1, KIAA1549, EIF3A,
TMEM150C, RTN4, MLEC, CEP78, UBR5, PRKCE, ANLN, TOP1, RBL1, HDGF, CYRIB, CARMIL1, PFN1, THBS1, RORA, PACS1, ASAP1, RAD51C, HLTF, LRRC58, EIF4G1, RALGAPA1, XRCC6, MTHFD1

Gene set: MCF7 TRAMETINIB 10NM 24H
